CPC015 ASC 24H-jtc 801-10.0
Homo sapiens, Enrichr library LINCS L1000 Chem Pert

Set type: genes differentially expressed after treatment with a drug or compound
Resource: https://clue.io/

Up-regulated or higher (81):
ABCA5, ABCA6, ADCYAP1, AGO2, AGRN, AKR1B1, APEH, APOC1, AQP1, ARG2, ARHGEF3, ASIC2, ATP1A1, ATP5F1D, ATXN10, BBIP1, BET1, BEX4, BICD2, BNC2, BSPRY, BTN2A2, CAPG, CARMIL1, CAV2,
CCDC106, CCL25, CCND1, CFH, CHEK1, CHMP1B, CLDN7, CNMD, CORIN, CST8, DICER1, DOCK9, DPM2, DTL, EHD1, EMC7, EPB41L3, ESR1, FERMT2, GLRA3, GTF2H2B, GYS1, HLF, HSPG2, HSPH1,
IGHM, IL17RC, ITGA2B, JPT2, KCNJ12, KIF25, KIF5C, KLHL21, KLK8, LAMB4, MELK, NOS3, NR4A2, NREP, NRG1, NRL, NXT1, PHGDH, PHKB, PLXDC1, PLXNA1, PSIP1, PTGES, PTK2B, PTMA,
SH3BP5, SMC1A, SYK, TBC1D1, ZNF287, ZNF586

Down-regulated or lower (119):
- ABCD1 (ATP binding cassette subfamily D member 1)
- ACO2 (aconitase 2)
- ADCY2 (adenylate cyclase 2)
- AGGF1 (angiogenic factor with G-patch and FHA domains 1)
- AHCYL2 (adenosylhomocysteinase like 2)
- AKAP17A (A-kinase anchoring protein 17A)
- AKT1 (AKT serine/threonine kinase 1)
- ALAS1 (5'-aminolevulinate synthase 1)
- ALDH6A1 (aldehyde dehydrogenase 6 family member A1)
- AMZ2 (archaelysin family metallopeptidase 2)
- ANAPC5 (anaphase promoting complex subunit 5)
- ANKRD2 (ankyrin repeat domain 2)
- APRT (adenine phosphoribosyltransferase)
- ARNT (aryl hydrocarbon receptor nuclear translocator)
- ATP6V0E1 (ATPase H+ transporting V0 subunit e1)
- ATP7A (ATPase copper transporting alpha)
- ATP9A (ATPase phospholipid transporting 9A)
- ATXN2 (ataxin 2)
- BAD (BCL2 associated agonist of cell death)
- BCLAF1 (BCL2 associated transcription factor 1)
- C14orf93 (chromosome 14 open reading frame 93)
- CAPNS1 (calpain small subunit 1)
- CASP2 (caspase 2)
- CCDC91 (coiled-coil domain containing 91)
- CCKBR (cholecystokinin B receptor)
- CCL18 (C-C motif chemokine ligand 18)
- CCL22 (C-C motif chemokine ligand 22)
- CCL8 (C-C motif chemokine ligand 8)
- CD55 (CD55 molecule (Cromer blood group))
- CD7 (CD7 molecule)
- CDK2 (cyclin dependent kinase 2)
- CDKL3 (cyclin dependent kinase like 3)
- CDS2 (CDP-diacylglycerol synthase 2)
- CEP135 (centrosomal protein 135)
- CFLAR (CASP8 and FADD like apoptosis regulator)
- CHN1 (chimerin 1)
- CHN2 (chimerin 2)
- CHRNA4 (cholinergic receptor nicotinic alpha 4 subunit)
- CLSTN1 (calsyntenin 1)
- CMA1 (chymase 1)
- CMAHP (cytidine monophospho-N-acetylneuraminic acid hydroxylase, pseudogene)
- CNOT4 (CCR4-NOT transcription complex subunit 4)
- CNOT8 (CCR4-NOT transcription complex subunit 8)
- COL4A3 (collagen type IV alpha 3 chain)
- COPE (coat protein complex I subunit epsilon)
- CPNE6 (copine 6)
- CRB1 (crumbs cell polarity complex component 1)
- CSNK2A1 (casein kinase 2 alpha 1)
- CSPG4 (chondroitin sulfate proteoglycan 4)
- CTAG2 (cancer/testis antigen 2)
- CYP1A1 (cytochrome P450 family 1 subfamily A member 1)
- DIO1 (iodothyronine deiodinase 1)
- DNAJC9 (DnaJ heat shock protein family (Hsp40) member C9)
- DRD1 (dopamine receptor D1)
- EIF3M (eukaryotic translation initiation factor 3 subunit M)
- ELAVL1 (ELAV like RNA binding protein 1)
- ELAVL4 (ELAV like RNA binding protein 4)
- ELF4 (E74 like ETS transcription factor 4)
- ELOC (elongin C)
- EMC9 (ER membrane protein complex subunit 9)
- ERBB2 (erb-b2 receptor tyrosine kinase 2)
- ESRRA (estrogen related receptor alpha)
- ETV5 (ETS variant transcription factor 5)
- FAM163A (family with sequence similarity 163 member A)
- FASTKD1 (FASTK mitochondrial RNA regulator 1)
- FGFR1 (fibroblast growth factor receptor 1)
- FN3K (fructosamine 3 kinase)
- FXR1 (FMR1 autosomal homolog 1)
- GALNT10 (polypeptide N-acetylgalactosaminyltransferase 10)
- GHR (growth hormone receptor)
- GNRH1 (gonadotropin releasing hormone 1)
- GZMK (granzyme K)
- H4C4 (H4 clustered histone 4)
- HAT1 (histone acetyltransferase 1)
- HOXA6 (homeobox A6)
- HPCAL4 (hippocalcin like 4)
- HTR3A (5-hydroxytryptamine receptor 3A)
- IDH2 (isocitrate dehydrogenase (NADP(+)) 2)
- IGFBP1 (insulin like growth factor binding protein 1)
- IKBKE (inhibitor of nuclear factor kappa B kinase subunit epsilon)
- IL22RA1 (interleukin 22 receptor subunit alpha 1)
- ITGAE (integrin subunit alpha E)
- JMJD7 (jumonji domain containing 7)
- KAT7 (lysine acetyltransferase 7)
- KBTBD11 (kelch repeat and BTB domain containing 11)
- KHDRBS3 (KH RNA binding domain containing, signal transduction associated 3)
- LAMA3 (laminin subunit alpha 3)
- LMF2 (lipase maturation factor 2)
- MEF2C (myocyte enhancer factor 2C)
- MUC1 (mucin 1, cell surface associated)
- NRSN2 (neurensin 2)
- NRTN (neurturin)
- NTRK2 (neurotrophic receptor tyrosine kinase 2)
- NUP133 (nucleoporin 133)
- OXSM (3-oxoacyl-ACP synthase, mitochondrial)
- PIGB (phosphatidylinositol glycan anchor biosynthesis class B)
- POP4 (POP4 ribonuclease P/MRP subunit)
- PRG4 (proteoglycan 4)
- PRKACA (protein kinase cAMP-activated catalytic subunit alpha)
- PRY (PTPN13 like Y-linked)
- PSMA7 (proteasome 20S subunit alpha 7)
- RAB27A (RAB27A, member RAS oncogene family)
- RANBP9 (RAN binding protein 9)
- SASH3 (SAM and SH3 domain containing 3)
- SEC63 (SEC63 protein translocation regulator)
- SHC1 (SHC adaptor protein 1)
- SLITRK2 (SLIT and NTRK like family member 2)
- SMYD3 (SET and MYND domain containing 3)
- SNCA (synuclein alpha)
- SPP1 (secreted phosphoprotein 1)
- TARBP1 (tRNA guanosine 2 -O-methyltransferase TARBP1)
- TEF (TEF transcription factor, PAR bZIP family member)
- TIMM17B (translocase of inner mitochondrial membrane 17B)
- TLE1 (TLE family member 1, transcriptional corepressor)
- TRIM2 (tripartite motif containing 2)
- USP14 (ubiquitin specific peptidase 14)
- ZNF787 (zinc finger protein 787)
- ZNF79 (zinc finger protein 79)
- ZNHIT3 (zinc finger HIT-type containing 3)
